Set: GABRG1 knockdown 96h HA1E
Species: Homo sapiens
Database: Enrichr library L1000 Kinase and GPCR Perturbations
Set type: genes differentially expressed after knockdown, knockout, mutation or overexpression of the named gene
Resource: https://clue.io/

Up-regulated or higher (300):
ABCB4, ABCF2, ABO, ACKR5, ADGRE1, ADGRE3, ADGRL2, AFDN, AFF3, AGRP, ANK2, ARHGAP44, ASCC2, ASMTL-AS1, ATG5, ATP11B, ATP4B, ATP8B3, AVPR1A, BAIAP3, BAZ2A, BIN3-IT1, BRIX1, C2CD3, C6orf15,
CACFD1, CALML3, CASP5, CCDC28A, CCHCR1, CCNB1, CDADC1, CDC34, CDHR2, CDK20, CDON, CEP131, CEP15, CEP192, CEP83, CFAP70, CFLAR, CGGBP1, CHMP1B, CHRNA5, CHRND, CHRNE, CIDEA, CKS1B, CLCN5,
CNOT2, COX4I1, CPAP, CPLX2, CSTF2T, CT62, CXCR4, DAZL, DCAF8, DDN, DHODH, DHX34, DKKL1, DNAAF2, E2F3, EFR3B, EHMT1, EHMT2, EIF5A2, ENTREP2, EPHA7, EPS15L1, ERG28, ETV1, EXOSC5,
F2RL2, FAM224A, FASTKD2, FGF21, FKBP2, FOXO4, FSCN2, FSTL4, GALR2, GARNL3, GFRA2, GJB5, GLP2R, GNL3L, GSTT4, GTF3C4, GTPBP1, H2AC4, H3C1, HBP1, HCG9, HEXA-AS1, HK1, HP, HS6ST1,
ID2, IDUA, IGHA1, IGHMBP2, IKZF4, IL13RA2, INSL3, IRGC, ITSN1, KCNH4, KCNV2, KIF25, KLF17P1, KLHL1, KLRA1P, KPNA6, KRT24, LINC00115, LIPA, LOC100131532, LOC100287483, LOC100287590, LOC100506653, LOC282997, LOC92249,
LPCAT1, LRRC19, MAGEA6, MAGOH2P, MAP1LC3B, MAPK7, MCL1, MCM3AP-AS1, MED20, MEOX1, METTL5, MFAP3L, MGAT5, MMP27, MNT, MPL, MPP2, MPP3, MRPL18, MRPS11, MRPS18C, MST1L, MTHFSD, MTX2, MYBL2,
MYF5, MYL10, NDOR1, NDST4, NENF, NEURL1, NFIX, NKAIN1, NNAT, NRTN, NTHL1, NUDT3, OPRL1, OR10H1, OR7E19P, OSBP, PAF1, PAQR3, PART1, PAWR, PCDHA5, PCDHB13, PCDHB3, PCYT1B, PDCD6,
PDE6A, PDIA6, PECR, PHAF1, PHF21A, PHTF2, PIGC, PIK3C3, PKIA, PLA2R1, PLSCR3, PMEL, POGK, POLD2, POU3F3, PRAMEF10, PRKCE, PRKG2, PSG7, PTGER2, PTPN6, PUS3, PYY, RAB3GAP2, RAB40C,
RAC1, RAI1, RAP1GAP2, RAPSN, RFC4, RFX3, RIMS2, RNF32, RPL23A, RPL30, RPL7, RPS10, RPS23, RPS28, RPS29, RSU1, SEMA3D, SERPINB4, SETX, SHH, SIAH1, SIN3B, SLC24A1, SLC39A8, SLC4A5,
SLC50A1, SLC7A2, SLC9A2, SND1, SNRNP200, SOCS5, SPATA31C2, SREK1IP1, SSTR1, ST7L, STAG3L4, STEAP1, STMN3, STX3, SUMO3, SUV39H2, SYNGR4, TADA3, TAFAZZIN, TAOK2, TARS2, TBC1D22A, TBCD, TBL1Y, TBX1,
TCF15, TERF2IP, TGIF2, THAP12, THRA, THRB, TLN2, TMEM238L, TMSB4Y, TNNI3K, TPMT, TPP2, TRGV5, TRH, TRMT13, TRPC2, TRPC3, TRPC7, TTLL5, TULP4, UBA5, UNC5C, UPB1, VASH1, VASH2,
VCX2, VDAC2, VPS13A, VPS53, YBX1, YEATS4, YY2, ZBTB7C, ZC2HC1C, ZFR2, ZNF160, ZNF177, ZNF180, ZNF208, ZNF335, ZNF492, ZNF493, ZNF556, ZNF614, ZNF780B, ZNF787, ZNF816, ZNF839, ZSCAN18, ZXDB

Down-regulated or lower (300):
LRRC8D BCL3 DRICH1 HNRNPA0 NGDN TLE5 ZNF16 POR EDN1 CHMP4A LIMS1 OSBPL10 DESI1 VAT1 ERAP1 FAM66D STEAP1B KCNF1 NKX2-5 PIK3R5 PREX2 POM121 BTF3 YPEL1 CEBPZ
SOX30 CNTLN BCR ERVMER34-1 TBX6 NUBP2 RGS6 RARB RNH1 DES PHLDB1 ULBP2 RNF2 CFTR CNTN6 ICMT SH3YL1 RGR RAB3GAP1 POMGNT1 PRKAG2 ARMH3 PI4K2A KCNK13 SIGLEC15
SLC25A15 ATP2C1 RECQL4 IDE FANCA MSL1 INSR BIRC5 GTF3C1 ADAM19 KIR3DX1 ZNF185 ABHD11 TFDP1 RNPEPL1 TUBGCP5 CACNG4 ANK1 LDB2 CT55 HGH1 FAM149A FLJ11710 RASSF7 SIRPA
DKFZP434A062 LHX5 NPEPL1 PHF20L1 POLB NME3 SNRPB2 SLC26A6 M6PR DEPDC5 MIR622 ARHGAP10 TOLLIP APH1A CCAR2 LOC100127886 UBE2NL ANXA2P3 ROBO4 DUS2 SNTB2 SUPT20H DNAJA3 MIF TGFB1
RASAL2 STARD3 SHARPIN CLIP1 ARAP1 TCL6 PTPRA TP53BP2 RSPH6A ARNT2 HCFC1R1 NAGLU PTH2R ADAMTS8 CPN1 C6orf47 PSMB7 VPS37C GTSE1 SLC11A2 CHRNB3 ACRV1 SLC52A2 FLOT1 SPARC
TGFBI UBE3A LAPTM4A EPAS1 ATP5MC2 TNFRSF12A SSRP1 MMS19 FAM131B STUB1 GRIK2 UNKL STARD8 F12 GARS1 NR1I3 CAPZB SLC30A5 PIGZ ADAM17 PPARA SCCPDH CYB5R3 FSHR XPNPEP3
SDHAP1 SPACA9 LEPROT RHOT2 KCNC4 NDUFAF5 ZNF385D MAFF MYO5A ALG8 C11orf24 CYLC2 EPHB2 CYB561D2 N4BP2L1 FANCC ANGPTL8 TCP11 TWF2 GRB7 ERGIC3 SAA3P UGDH HCRT NEU2
PCDHGB6 GPR20 RTN4 TMEM106C SLC5A2 CORT PSMD9 JMJD7 KLHDC10 TRMU CBX8 HSD17B4 RPL28 TINF2 COQ3 RPGRIP1 STRA13 IGLV6-57 ITGB1BP1 ATG7 RTCB WSCD2 GP6 SNX15 PSMA6
EEF2KMT C1orf35 SPATA2L TRIM3 AIMP2 CD44 CFI GPAA1 BARX2 HYI MAP3K20 INSRR S1PR4 JPH2 DHX30 MMP24 TRAPPC12 CCZ1 CUL9 PIEZO1 RAB3A FZD8 COPS5 TMEM222 NHERF2
IFNAR2 SIRT6 CDC25C FGF7 LRRC75B CFL1 PORCN CCL16 BEAN1 CDKN2D JPH3 EFCAB6 DIO3 EPYC ZNRD2 SLC4A2 DNAJB12 FHIT MCRS1 SAP30L ZNF24 HDAC11 KLHL20 DNAJC8 MMP14
RPL3 SLC25A11 ZNF135 LRP1 TSBP1 PDXK LRP5 TRAP1 DGCR5 PDLIM4 ARF3 KCNC1 RABEP2 TYW1 FOXI1 SEC24B BID CCL17 VPS33B CSPG4 UGGT1 GADD45G CLCN3 FCAR BST1
B3GNT4 KAT8 KIAA0513 MARCHF6 CSDE1 JPT2 IL10 GORASP1 TBC1D1 SCLY DNPEP ABCB8 TEAD3 RRN3P1 SUOX AVPR2 CHRDL1 MPP1 CLDN11 TOP3B RIN1 SLC39A4 DIXDC1 SLC6A7 METTL4
